Hdc KO mouse GSE23502 sample 3001
Mus musculus, Enrichr library Gene Perturbations from GEO

Study: GSE23502
Set type: genes differentially expressed after knockdown, knockout, mutation or overexpression of the named gene
Resource: http://www.ncbi.nlm.nih.gov/geo/

Up-regulated or higher (253):
1110059G02Rik, 1700097N02Rik, 2610005L07Rik, 2610028L16Rik, 2810021J22Rik, 2900076A13Rik, 4930503L19Rik, 4933402E15Rik, 5830411K21RIK, 6030458C11Rik, 6820431F20Rik, A430108E01RIK, Aatf, Abca3, Abcg2, Abhd1, Adrb2, Adtrp, Agrn, AI429214, AI504432, AI506816, AI607873, Aif1, AIM1,
Akap12, Alad, Amd1, Anxa4, Ap1s3, Apoe, Arhgef26, Arhgef3, Arhgef37, Ascl2, Atp10d, AU015263, Bach2, BB045044, BC023969, BC026600, BC048403, BC147527, Bend4, Blnk, Bloc1s6, Bmpr2, Btla, C1qa, C77581,
Capn2, Capns2, Ccdc63, Ccdc88a, Cd163, Cd3d, Cd72, Cd79b, Cebpa, Chchd10, Cnot12, Colec12, Coro2a, Ctnnd2, Ctse, D130062J21Rik, Depdc7, Dnah8, Dnajb9, Dock7, Dock9, Dok2, Drd2, Dsp, Dusp22,
E430014B02Rik, Ear1, Ednra, Ehd4, Eif2s1, Enpp2, Epx, Erdr1x, Ermardl1, Exd1, F630007L15Rik, Fah, Fbp1, Fcna, Fcrla, Fcrl1, Fn1, Galnt10, Garin3, Gbp2b, Gcnt1, Gigyf2, Ginm1, Glo1, Gm16489, GM19913,
Gm4983, Gm9898, Gspt2, Gzma, H2-D1, H2-DMb1, H2-Ea, H2bc18, H2bc23, H60a, Hal, Has2, Hc, Hmgn1, Hmgn3, Hpgd, Hspe1, Hsph1, Hypk, Ifi44, Ifi44l, Ifit1bl2, Il7r, Inppl1, Ints3,
Irag2, Irf8, Jade1, Klf4, Klhl17, Klrb1f, L1cam, Lats1, Lct, Lgals1, Lgr4, Lhx1, LOC100504348, LOC100505009, LOC102639841, Lpcat2, Lpl, Lrmda, Ltb, Luzp1, Lyve1, Mertk, Met, Micall1, Mid1,
Mmgt2, Mphosph10, Mpzl3, Mrc1, Mrpl45, Ms4a1, Ms4a4c, Ms4a6d, Msh5, Mtm1, Mtrex, Ndufa12, Niban3, Nicol1, Nol12, Nrdc, Nrp1, Otud1, Ovgp1, P2ry10b, P2ry2, Pafah1b3, Pcp4, Pde4d, Pde7a,
Perp, Pgbd5, Phf20, Phldb2, Pi4k2b, Pik3ap1, Pak1, Plagl1, Plau, Pld4, Plin2, Pls3, Pou2af1, Ppbp, Prg2, Prnp, Psip1, Ptprm, Pttg1, Rab3gap1, Rag1, Rassf3, Reps2, Rras, Rras2,
Sbk1, Sdhaf4, Selenow, Serpinb2, Sipa1l3, Siral2, Slc2a9, Slc4a7, Slco4a1, Sned1, Snhg4, Snx24, Spib, Ssbp2, Ssh1, Stag3, Steap4, Stfa3, Sytl1, Tbc1d24, Tesc, Tex15, Thumpd1, Tifab, Tlcd2,
Tlr7, Tmem267, Tmem62, Tmem87a, Tmod4, Tmx4, Tnfrsf14, Trps1, Tspan13, Tstd3, Ugt8a, Utp4, Vcpkmt, Vpreb3, Wdr77, Xlr4b, Zc3h12c, Zdhhc21, Zfp458, Zfp467, Zfp677, Zfp692, Zfp760, Zfp868, Zfp983,
Zrsr2-ps1, Zscan25

Down-regulated or lower (346):
130004C03, 1700006J14Rik, 2610507I01Rik, 2700079J08Rik, 2810001G20Rik, 4631423B10Rik, 4930519L02Rik, 4930551A22RIK, 4933424M12Rik, 5330406M23Rik, 5430421N21RIK, 5730433N10Rik, 5830417I10Rik, 5930422O12Rik, 8030497I03Rik, 9130009I01Rik, 9330161A08RIK, 9630013D21Rik, A730046G19Rik, AA409587, AA763515, Acod1, Acvrl1, Ada, Adamtsl3,
Adgre1, Afg2b, Agpat4, Ahsp, Alg8, Ankrd37, Ankrd44, Apobec3, Arap2, Arhgap18, Arhgap5, Arl2bp, Asprv1, AU015148, AU019157, AW112010, B830008J18RIK, Baiap3, Bambi-ps1, BB166591, BC022960, Bcap29, Bcl3, Bod1, Btnl9,
Bub1, C130050O18Rik, C78513, C79468, C79607, Ca1, Ca2, Camkk1, Capns1, Cass4, Ccdc122, Ccdc25, Ccdc32, Ccl3, Ccl5, Ccno, Ccrl2, Cd14, Cd274, Cd38, Cdan1, Cdc25c, Cdh1, Cdk5rap1, Cebpb,
Cenpk, Cenpv, Cep85, Cfap119, Chac1, Cirbp, Cldn15, Clec4e, Clec4n, Cnbd2, Cnpy4, Coq10b, Cpa3, Csf2rb2, Csrnp1, Cxcl2, Cxcl3, Cyp51, D18ERTD232E, D730035F11Rik, Ddb2, Ddit4, Dgat1, Dmc1, Dmkn,
Dmwd, Dnah6, Dnmt3l, Dtd1, Dtwd1, Dusp1, Dusp5, E030016H06Rik, E030030I06Rik, Egr2, Lbp, Elovl7, Eps8l1, Ercc1, Ets2, Fam91a1, Fars2, Fbxo17, Fcer1a, Fos, Gas2l3, Gatm, Gbp2, Gde1, Gdpd3,
Galt, Gimap4, Gimap8, Gk, Gm11992, Gm15472, GM19831, Gm3579, Gm36723, Gm6756, GM7659, Gnptg, Gstm1, H2-Eb1, H2-M3, H2-Q10, H2-Q6, H2-Q7, H2-Q8, H2ac25, H3c4, Haus5, Hba-a1, Hbb-b1, Heatr5a,
Hdc, Hibch, Hlcs, Hsd17b8, Iah1, Idi1, Ifi47, Ifit1, Ifit3, Ifitm1, Ifitm10, Ifitm2, Ift27, Igha, Ighg, Ighg1, Ighg2b, Ighm, Igk-V1, Igkv6-23, Igkv8-30, Iglc3, Igtp, Il11ra3, Il1b,
Il22ra2, Il3ra, Inafm1, Inafm2, Ino80dos, Insig1, Ints1, Iqschfp, Irgm2, Isg20, Isoc2b, Itga6, Jchain, Junos, Kantr, Kcnn4, Kit, Klhl25, Lcmt2, Ldhc, Ldlr, Lmnb1, LOC432459, LOC433053, LOC640746,
Lrp4, Lrrc27, Lrrc28, Lxn, Map1lc3a, Mcpt8, Mir1931, Mns1, Mogat2, Mpc1, Mreg, Mrpl16, Mrps12, Ms4a2, Myl10, Mylip, Nabp1, Naip5, Naip6, Nbeal1, Ndufaf7, Nelfa, Nemp1, Nkg7, Nlrc5,
Nmrk1, Npc1, Nqo1, Nsmaf, Ntaq1, Nucb1, Nudt1, Nxpe4, Oasl2, Oscp1, Osm, P2ry10, Paqr7, Pclaf, Pctp, Pde3b, Per1, Ggt1, Phgdh, Pisd-ps3, Plekhg1, Plk2, Plk3, Pmvk, Pnpla1,
Pnpo, Pot1b, Ppil1, Ppt2, Prcp, Prps1l1, Ptgs2, Pxmp4, Pycard, Qdpr, Rab13, Rab19, Rab20, Rab23, Ramp1, Rap2b, Rassf2, Rbks, Rbm44, Rcn1, Rdh13, Rgs1, Rhbdd1, Rin2, Riok1,
Riok2, Rnf125, Rpl39l, Rprd2, Rps9, Rsad2, Rsph1, Scnm1, Scrg1, Selp, Serpina3g, Sh2b2, SIGLEC5, Sik1, Sirpb1a, Slc16a3, Slc25a33, Slc38a6, Slc6a13, Slco3a1, Smim8, Snapin, Snca, Snhg6, Snrnp200,
Snx5, Snx6, Sqle, Stat4, Stimate, Stoml1, Tal1, Tasl, Tbcb, Ten1, Tgm2, Tgtp1, Thbd, Thbs1, Tiparp, Tmem128, Tmem229b, Tmem71, Tnfsf13, Tpcn2, Trib1, Trim12a, Trim30a, Trim30b, Trim30d,
Trim34a, Trim5, Trim6, Tspan2, Tspan32, Ttc39b, Ubxn8, Uqcr10, Usp18, Vat1, Vnn3, Vps33b, Wfdc17, Wfdc18, Zbp1, Zfp36l1, Zfp429, Zfp523, Zfp982, Zfp994, Zmat5
